CPC003 HA1E 24H-geldanamycin-10.0
Homo sapiens, Enrichr library LINCS L1000 Chem Pert

Set type: genes differentially expressed after treatment with a drug or compound
Resource: https://clue.io/

Up-regulated or higher (171):
MOG, ABCC6, NPBWR2, CWH43, MAPRE3, CDH3, CEP76, CAST, IPPK, HUNK, YIPF1, CLEC1B, GNB1L, LAMP2, TM9SF1, SOS2, IPO7, CCT6A, NPRL3, NCR1, KRT4, PRPH, PSG3, LMO4, IL17RC,
ZNF362, IDS, PID1, CYTH1, TBX10, DVL1, IL22RA1, PCBD1, ADRA1A, ITGA2B, NR4A2, ZNF646, LILRA2, FZD5, PMP22, IGHM, GPATCH3, ALPG, CCL25, MPZL1, PRMT8, PPIA, ZNF33B, KDR, PLPBP,
IGHMBP2, FBXO24, FZR1, EHBP1, ASPN, PHC1, BRD3OS, SNX11, TDRD3, LILRB3, DBI, CYP2E1, RTN3, THAP9, NPAS2, OGT, NREP, ENPEP, MACF1, MARS1, CLCNKB, ATP6V0A1, MTF2, TNNT1, IFFO1,
POLR2I, ITCH, UBR7, MELK, TAX1BP1, AP3S2, NRXN2, ZNF407, EI24, GFUS, SPICE1, SYNRG, JAK3, TBC1D1, IMPG1, GPATCH8, KDM4A, GRM4, IER3, AURKA, ALDOA, ANK2, CPOX, TIMP3, TG,
NPTN, ITPK1, RBKS, NR0B1, DNMT1, PRAMEF11, ANAPC5, PRKCH, TBC1D15, ARSD, TCP10L3, P2RY13, PLA2G2E, PRNP, SIGLEC8, DPF2, TJAP1, EPHX2, ITGBL1, KLHL27, RETSAT, ZBTB24, KCNQ2, ZKSCAN4, INTS9,
KAT8, MEAK7, IL16, IQGAP1, TCF12, VAMP1, ARHGEF12, HSPG2, YRDC, NPHP4, CYP1A2, MSX1, TAF6, SHTN1, CHRM3, IFT81, NFKBIB, INPP5B, MAB21L1, JAG1, ADGRG1, ALDH9A1, CD40, TAPBPL, BSPRY,
INO80B, ACTL7A, PPFIBP2, DICER1, HUS1, PATJ, MAPK14, MFNG, HSPH1, CMAS, EHD2, PSMD10, LEPR, KCND3, PSORS1C2, PTMA, SFRP1, AFF1, ZNF329, NR0B2, TGM3

Down-regulated or lower (184):
ABCC3, ACSBG1, ACTG1, ADAP2, ADCY2, ADCY3, ADSS2, AGA, AGL, AKT1, ALPK3, ANKRA2, AP1M2, AP3D1, APBA1, APC2, AQP1, ARF1, ARHGAP35, ARHGEF2, ARID5B, ARIH1, ARL4D, ARMC9, ASAP3,
ASMT, ATG3, ATP2C1, ATP4A, ATP6V1D, B3GALT2, BABAM2, BBX, BCLAF1, BGN, BMP10, BNC2, BRD4, BTBD3, BTC, BTG2, BTN2A2, C10orf95, C11orf71, C1orf35, C2, CACNB1, CACNG4, CACNG5, CADM1,
CALM1, CAPZA2, CARMIL1, CARTPT, CCDC59, CCDC81, CCL5, CCN2, CCNG2, CD36, CD6, CD7, CD86, CD8A, CDC40, CDKN2D, CEBPD, CELSR3, CENPS, CEP135, CEP85, CETN2, CFLAR, CHD4, CHD7,
CHRNA3, CHRNA9, CHRNG, CHST3, CIZ1, CLDN15, CLDN7, CLXN, CNPPD1, COX5A, CPN2, CPNE6, CPS1, CPS1-IT1, CRYBB2P1, CTTN, CYP17A1, CYP51A1, CYTL1, DCK, DDR1, DDX3Y, DEPDC5, DHRS12, DHRS7B,
DHX29, DICER1, DKK3, DNAI2, DNAJC4, DNAL4, DNASE1L1, DOCK5, DUSP22, EBAG9, EHMT1, EIF3M, ELOVL5, EPOR, EPS8L2, ESRRA, ESS2, ETHE1, EVA1B, EXT2, F11R, FAIM, FAM149B1, FBXO38, FGF2,
FGF5, GABRR2, GGA1, GH1, GINS4, GPR22, GRN, H4C4, HCN2, HEBP1, HEMK1, HFE, HLA-DMA, KCTD5, KDELR2, KDM5A, KIAA0753, KXD1, LDHC, LHX2, LST1, MAP2K3, MIR9-1HG, N4BP2L2-IT2, NALF2,
NOSIP, NPAT, NSG1, NUP133, OGFRL1, PAPPA2, PLXNA1, PRCP, PRKACA, PSMD9, PTPN1, PXN, R3HDM4, RBM23, REX1BD, RNH1, RRP12, SBSPON, SH3BP5, SKIC2, SKP1, SLC14A2, SLC25A5, SLC5A6, SMNDC1,
SZRD1, TWF2, UBE2J1, UTP25, XBP1, ZMYM2, ZPBP, ZSCAN12, ZYX
